Gene set: CPC016 SKB 24H-ag 957-10.0
Species: Homo sapiens
Database: Enrichr library LINCS L1000 Chem Pert
Set type: genes differentially expressed after treatment with a drug or compound
Resource: https://clue.io/

Up-regulated or higher (41):
- BDH2 (3-hydroxybutyrate dehydrogenase 2)
- LIPA (lipase A, lysosomal acid type)
- BCAT1 (branched chain amino acid transaminase 1)
- CLN3 (CLN3 lysosomal/endosomal transmembrane protein, battenin)
- ADAMTS7 (ADAM metallopeptidase with thrombospondin type 1 motif 7)
- ASGR2 (asialoglycoprotein receptor 2)
- BUB1 (BUB1 mitotic checkpoint serine/threonine kinase)
- EPHA7 (EPH receptor A7)
- BRAP (BRCA1 associated protein)
- NFX1 (nuclear transcription factor, X-box binding 1)
- ERAP1 (endoplasmic reticulum aminopeptidase 1)
- HEATR1 (HEAT repeat containing 1)
- FAM149B1 (family with sequence similarity 149 member B1)
- AMBN (ameloblastin)
- PTK2B (protein tyrosine kinase 2 beta)
- BMP7 (bone morphogenetic protein 7)
- KIAA0753 (KIAA0753)
- FGA (fibrinogen alpha chain)
- HSPH1 (heat shock protein family H (Hsp110) member 1)
- AAGAB (alpha and gamma adaptin binding protein)
- EIF1B (eukaryotic translation initiation factor 1B)
- ARID5B (AT-rich interaction domain 5B)
- CDH4 (cadherin 4)
- BMP15 (bone morphogenetic protein 15)
- SH3BP5 (SH3 domain binding protein 5)
- GABRR2 (gamma-aminobutyric acid type A receptor subunit rho2)
- C6orf62 (chromosome 6 open reading frame 62)
- MELK (maternal embryonic leucine zipper kinase)
- DDX17 (DEAD-box helicase 17)
- APOC4 (apolipoprotein C4)
- EIF1AX (eukaryotic translation initiation factor 1A X-linked)
- ERGIC3 (ERGIC and golgi 3)
- BNC2 (basonuclin zinc finger protein 2)
- CD81 (CD81 molecule)
- TNFRSF4 (TNF receptor superfamily member 4)
- RUVBL1 (RuvB like AAA ATPase 1)
- NPRL2 (NPR2 like, GATOR1 complex subunit)
- PMM2 (phosphomannomutase 2)
- ATP2B4 (ATPase plasma membrane Ca2+ transporting 4)
- EP300 (EP300 lysine acetyltransferase)
- BBX (BBX high mobility group box domain containing)

Down-regulated or lower (107):
PKLR, UCP3, TCF12, ITPKC, CAP2, COX7A2, PIGB, DHX9, PTGDR, OR1D2, HAVCR1, IFI44L, PLSCR2, FASTKD5, MTCL1, ANKRA2, COPZ1, CDKN2D, TM9SF1, CCDC91, SERPINB13, PPIA, CHRNA4, EDA2R, MEAK7,
RREB1, ITPR1, KERA, BCLAF1, TRAM2, LAMA2, HUS1, WNT7A, AKR1C3, IQGAP1, SPINK2, SOX11, SLC29A1, TM4SF1, SLC30A10, NRG1, AKT1, YME1L1, NPEPL1, ATN1, KAZN, WSB2, DPF2, SIGLEC8, BIRC3,
CNOT3, ARHGAP12, LOX, CEND1, REEP4, HNRNPA3, CNOT8, INTS9, PEX11A, RPL18, GAPDH, TRIB3, IGFALS, NPHS1, IL22RA1, NCR1, NRXN2, IFT74, KCNJ5, ALDH7A1, HTR3A, CDC14A, NPHS2, ALDOA, HTR2C,
DECR2, PDE4DIP, MARS1, COPS7B, HSPG2, RADX, PPP6R1, SPICE1, NAV2, PPID, PPP1R14B, TCEAL4, PRX, AGPAT1, IPO9, SLC27A3, IMPG1, WWOX, PMS2P5, RPA1, PPFIBP2, RPAIN, KIFBP, BRD3OS, PPP1R7,
SRC, ALG12, COPS8, KLHL9, DNAJC6, DTNA, ALDH9A1
